Organism: Homo sapiens
Source: BioGRID ORCS
Library: CRISPRi-v2 (inhibition) (CRISPRi, inhibition, dCas9-KRAB)
Format: Pool, phenotype screen
Genes scored: 18657
Analysis: MaGeCK
Hit criterion: Score.3 (FDR) < 0.05
Study: Banik SM (2020), PMID 32728216

Hits (52):
- EXOC2 (exocyst complex component 2): MaGeCK Score 12.1
- IGF2R (insulin like growth factor 2 receptor): MaGeCK Score 10.4
- EXOC1 (exocyst complex component 1): MaGeCK Score 10.2
- WDR7 (WD repeat domain 7): MaGeCK Score 9.83
- BACC1 (BPTF associated chromatin complex component 1): MaGeCK Score 9.44
- ATP6AP2 (ATPase H+ transporting accessory protein 2): MaGeCK Score 9.24
- SEC22B (SEC22 homolog B, vesicle trafficking protein): MaGeCK Score 9.09
- ZW10 (zw10 kinetochore protein): MaGeCK Score 9.02
- ATP6AP1 (ATPase H+ transporting accessory protein 1): MaGeCK Score 8.24
- CCDC22 (CCC complex scaffolding subunit CCDC22): MaGeCK Score 7.9
- ATP6V1C1 (ATPase H+ transporting V1 subunit C1): MaGeCK Score 7.89
- CSNK2B (casein kinase 2 beta): MaGeCK Score 7.82
- VPS8 (VPS8 subunit of CORVET complex): MaGeCK Score 7.42
- CCDC32 (coiled-coil domain containing 32): MaGeCK Score 7.39
- GET3 (guided entry of tail-anchored proteins factor 3, ATPase): MaGeCK Score 7.35
- VPS45 (vacuolar protein sorting 45 homolog): MaGeCK Score 6.61
- ASCC3 (activating signal cointegrator 1 complex subunit 3): MaGeCK Score 6.41
- TGFBRAP1 (transforming growth factor beta receptor associated protein 1): MaGeCK Score 6.4
- MBTPS2 (membrane bound transcription factor peptidase, site 2): MaGeCK Score 6.39
- ATP6V1G1 (ATPase H+ transporting V1 subunit G1): MaGeCK Score 6.38
- NMNAT1 (nicotinamide nucleotide adenylyltransferase 1): MaGeCK Score 6.33
- ALG14 (ALG14 UDP-N-acetylglucosaminyltransferase subunit): MaGeCK Score 6.3
- RFT1 (RFT1 glycolipid translocator homolog): MaGeCK Score 6.17
- ANKFY1 (ankyrin repeat and FYVE domain containing 1): MaGeCK Score 6.14
- LEO1 (LEO1 component of Paf1/RNA polymerase II complex): MaGeCK Score 5.91
- VPS16 (VPS16 core subunit of CORVET and HOPS complexes): MaGeCK Score 5.9
- MIS18BP1 (MIS18 binding protein 1): MaGeCK Score 5.87
- VPS11 (VPS11 core subunit of CORVET and HOPS complexes): MaGeCK Score 5.84
- ATP6V1A (ATPase H+ transporting V1 subunit A): MaGeCK Score 5.79
- RBSN (rabenosyn, RAB effector): MaGeCK Score 5.74
- SPTLC2 (serine palmitoyltransferase long chain base subunit 2): MaGeCK Score 5.71
- ALG13 (ALG13 UDP-N-acetylglucosaminyltransferase subunit): MaGeCK Score 5.67
- EXOC3 (exocyst complex component 3): MaGeCK Score 5.66
- VMA21 (vacuolar ATPase assembly factor VMA21): MaGeCK Score 5.38
- RABGGTB (Rab geranylgeranyltransferase subunit beta): MaGeCK Score 5.38
- COMMD10 (COMM domain containing 10): MaGeCK Score 5.32
- REXO2 (RNA exonuclease 2): MaGeCK Score 5.28
- DBR1 (debranching RNA lariats 1): MaGeCK Score 4.97
- BTF3 (basic transcription factor 3): MaGeCK Score 4.97
- EXOC4 (exocyst complex component 4): MaGeCK Score 4.89
- TRAPPC3 (trafficking protein particle complex subunit 3): MaGeCK Score 4.84
- TRAPPC13 (trafficking protein particle complex subunit 13): MaGeCK Score 4.81
- CAMLG (calcium modulating ligand): MaGeCK Score 4.72
- ATP6V0A1 (ATPase H+ transporting V0 subunit a1): MaGeCK Score 4.71
- VPS35L (VPS35 endosomal protein sorting factor like): MaGeCK Score 4.68
- RINT1 (RAD50 interactor 1): MaGeCK Score 4.68
- CCDC93 (CCC complex scaffolding subunit CCDC93): MaGeCK Score 4.65
- PI4KB (phosphatidylinositol 4-kinase beta): MaGeCK Score 4.6
- CLTC (clathrin heavy chain): MaGeCK Score 4.55
- PPCS (phosphopantothenoylcysteine synthetase): MaGeCK Score 4.54
- CPD (carboxypeptidase D): MaGeCK Score 4.53
- SEC61B (SEC61 translocon subunit beta): MaGeCK Score 4.52

Screen: Genes involved in lysosome delivery by LYTACS in K-562
genes for which knockdown ablates the delivery of NA-647 by biotinylated LYTACs
Cells: K-562 (Chronic Myeloid Leukemia Cell Line)
Setup: Timecourse, 1 Hours
Phenotype: protein/peptide accumulation
